Organism: Homo sapiens
Source: Harmonizome dataset Tahoe Therapeutics Tahoe 100M Perturbation Atlas
Set type: drug perturbation
Association: gene-drug perturbation associations by differential expression of gene following drug perturbation
Measurement: gene expression by RNA-seq

Increased expression (100):
STC1, AKAP12, HMGA2, FN1, GAPDH, ITGA2, RPS6, HLA-B, MDM2, FAM13A, INHBA, ELL2, RPS12, FTH1, FMNL2, HSP90AB1, TIMP2, ETS1, PPP1R15A, B2M, EIF1, IGFBP7, POLR2A, MT2A, NAMPT,
EEF1A1, TGFBI, LTBP1, CD99, YBX3, ARHGAP21, APLP2, NFE2L1, MYO10, STAT3, TPM3, PITPNC1, CALR, TLN1, RTN4, BNIP3L, NUCKS1, TM4SF1, HSPA8, PLOD2, SLC5A3, PRRC2C, ERRFI1, MAP4K4, NAP1L1,
CXCL3, HSPB6, SLC2A3, TNFAIP3, HLA-A, HLA-E, P4HA1, PRPF40A, SFRP1, RPL4, FRMD6, SERPINE2, RUNX1, RPS2, ARHGAP22, RPS19, TNFRSF10D, YBX1, MYH9, ABL2, REV3L, EEF2, SFTPA2, CANX, GYS1,
BHLHE40, EPAS1, KTN1, BNIP3, PABPC1, RPS8, HIPK2, RAB7A, FNBP1, BRD2, OS9, MSN, TPT1, MXI1, CALM2, NPTX1, RASA2, MMP12, ATP13A3, RND3, EIF3A, ABCA1, MAGI2, MARCHF3, PAPPA

Decreased expression (100):
- COL6A3 (collagen type VI alpha 3 chain)
- COL1A1 (collagen type I alpha 1 chain)
- PRKG1 (protein kinase cGMP-dependent 1)
- SERPINE1 (serpin family E member 1)
- ADGRB3 (adhesion G protein-coupled receptor B3)
- PDE3A (phosphodiesterase 3A)
- TMSB10 (thymosin beta 10)
- ACTG1 (actin gamma 1)
- NALF1 (NALCN channel auxiliary factor 1)
- INTS6 (integrator complex subunit 6)
- VIM (vimentin)
- VCL (vinculin)
- UACA (uveal autoantigen with coiled-coil domains and ankyrin repeats)
- HSPA5 (heat shock protein family A (Hsp70) member 5)
- FNDC3B (fibronectin type III domain containing 3B)
- CALD1 (caldesmon 1)
- SPARC (secreted protein acidic and cysteine rich)
- LDHA (lactate dehydrogenase A)
- TPM4 (tropomyosin 4)
- ADAMTS6 (ADAM metallopeptidase with thrombospondin type 1 motif 6)
- OXR1 (oxidation resistance 1)
- COL1A2 (collagen type I alpha 2 chain)
- RPL35A (ribosomal protein L35a)
- P4HB (prolyl 4-hydroxylase subunit beta)
- DIAPH2 (diaphanous related formin 2)
- PDE8A (phosphodiesterase 8A)
- EMP1 (epithelial membrane protein 1)
- POTEF (POTE ankyrin domain family member F)
- PDE4D (phosphodiesterase 4D)
- HNRNPA2B1 (heterogeneous nuclear ribonucleoprotein A2/B1)
- CAV1 (caveolin 1)
- LPP (LIM domain containing preferred translocation partner in lipoma)
- CCDC102B (coiled-coil domain containing 102B)
- SLC8A1 (solute carrier family 8 member A1)
- GNB1 (G protein subunit beta 1)
- EGFR (epidermal growth factor receptor)
- PDLIM5 (PDZ and LIM domain 5)
- PGK1 (phosphoglycerate kinase 1)
- FRMD4A (FERM domain containing 4A)
- CCND1 (cyclin D1)
- FTL (ferritin light chain)
- COL5A3 (collagen type V alpha 3 chain)
- GFPT1 (glutamine--fructose-6-phosphate transaminase 1)
- SPDYA (speedy/RINGO cell cycle regulator family member A)
- FBN1 (fibrillin 1)
- ROBO2 (roundabout guidance receptor 2)
- SNX14 (sorting nexin 14)
- ENO2 (enolase 2)
- SETD5 (SET domain containing 5)
- ZSWIM6 (zinc finger SWIM-type containing 6)
- AHNAK (AHNAK nucleoprotein)
- ARHGAP24 (Rho GTPase activating protein 24)
- HERC4 (HECT and RLD domain containing E3 ubiquitin protein ligase 4)
- RBMS3 (RNA binding motif single stranded interacting protein 3)
- MMAB (metabolism of cobalamin associated B)
- RPS24 (ribosomal protein S24)
- NAV1 (neuron navigator 1)
- VDAC1 (voltage dependent anion channel 1)
- RPS16 (ribosomal protein S16)
- S100A6 (S100 calcium binding protein A6)
- ADAMTS12 (ADAM metallopeptidase with thrombospondin type 1 motif 12)
- LMAN1 (lectin, mannose binding 1)
- ERBIN (erbb2 interacting protein)
- KIAA1549L (KIAA1549 like)
- PRRX1 (paired related homeobox 1)
- MBNL1 (muscleblind like splicing regulator 1)
- ATXN1 (ataxin 1)
- SOD2 (superoxide dismutase 2)
- ENO1 (enolase 1)
- PKM (pyruvate kinase M1/2)
- SEC24D (SEC24 homolog D, COPII component)
- BIRC6 (baculoviral IAP repeat containing 6)
- HERPUD1 (homocysteine inducible ER protein with ubiquitin like domain 1)
- ZEB1 (zinc finger E-box binding homeobox 1)
- GLG1 (golgi glycoprotein 1)
- LGALS1 (galectin 1)
- GREM1 (gremlin 1, DAN family BMP antagonist)
- LCORL (ligand dependent nuclear receptor corepressor like)
- EXT1 (exostosin glycosyltransferase 1)
- TPM1 (tropomyosin 1)
- CDH13 (cadherin 13)
- PRSS23 (serine protease 23)
- DDR2 (discoidin domain receptor tyrosine kinase 2)
- PRR16 (proline rich 16)
- DGKI (diacylglycerol kinase iota)
- CREB3L2 (cAMP responsive element binding protein 3 like 2)
- WNT2B (Wnt family member 2B)
- TCF12 (transcription factor 12)
- ADAMTS16 (ADAM metallopeptidase with thrombospondin type 1 motif 16)
- UBE2E2 (ubiquitin conjugating enzyme E2 E2)
- LMO7 (LIM domain 7)
- RPS13 (ribosomal protein S13)
- DNAJB14 (DnaJ heat shock protein family (Hsp40) member B14)
- NREP (neuronal regeneration related protein)
- CALU (calumenin)
- COL5A2 (collagen type V alpha 2 chain)
- RPL31 (ribosomal protein L31)
- SOCS5 (suppressor of cytokine signaling 5)
- USP9X (ubiquitin specific peptidase 9 X-linked)
- RPL19 (ribosomal protein L19)

Set: Idarubicin (hydrochloride)_hTERT-HPNE
Idarubicin (hydrochloride) perturbation in hTERT-HPNE cell line (Tahoe Therapeutics)
